Organism: Mus musculus (genes given as human orthologs)
Source: ChEA3 benchmark signatures
Content: genes that go up after a single transcription factor is knocked out, knocked down or overexpressed (GEO study)

Genes (231):
MTFR1L, RPL37A, LSP1, KDELR3, MT1A, SNRPG, MMP14, TIMP3, IFITM3, DDR2, S100A4, RPS26, DPP7, RPLP1, DBI, LAMP2, GAA, RPS7, BANP, MRTFA, CSF1, NUDT4, H19, TSLIG3A, GNG5,
TCN2, H3C11, RRAGC, RPL27A, NAPA, DSCAML1, CKS1B, LAPTM4A, PGAM1, UQCRH, PFKL, SERPINF1, OXCT1, KCNJ9, PTMS, RPL22L1, CNN3, PRNP, LPL, TGIF2, NDUFA5, RNF26, NRBP1, CMTM3, ATP5MK,
AKAP12, NPC2, RPS17, RPL18, FKBP1B, RPL36, ATG4B, CTSD, S100A11, JAK1, ZGLP1, ATOX1, TUBB2A, COL5A1, HSPE1, ITM2B, CYB5A, RSRP1, SOX4, SFRP2, SLC1A5, SPARCL1, COL3A1, CD34, GNG10,
SFRP1, ACTR3, SHKBP1, PRDX4, COX6C, GLMP, SNX3, SPRR2G, FKBP9, PTX3, C3, LXN, ATP6V0C, RPL37, F3, JUN, TUBA1B, RPL36A, GAS6, SNRPD2, PSAP, GSTA4, COL6A3, ANGPTL2, MAGED2,
ANK3, CYP1B1, AEBP1, H2AC16, CFL1, LY6E, MRPL51, GRINA, ARL1, PTN, COL6A2, PPTC7, HAS2, GSN, RAN, SAT1, RHOC, RPL34, EMP3, MT2A, PDCD4, RPS13, MED27, RPL21, B2M,
RPS23, LDHA, SHISA5, CD63, NOP10, ANXA6, PRDX1, ID1, SEC31A, FGFR1, SEC13, DNAJC9, ITM2C, PLXND1, RPL7, LTBR, FBLN2, GAS5, MARCKS, RPL23A, ATP6V1E1, JUNB, HK1, FKBP8, SNX9,
VWA7, EMB, NDUFA3, PGM2, CSTB, NDUFV3, SIPA1L2, P4HA2, ACTA2, AQP1, GABARAP, DLK1, CCL7, NEK6, COX7C, ARHGDIA, ISLR, IGSF8, RALB, CRTAP, FSTL1, H2AC6, PLPP3, TUBA1A, BGN,
RPS11, ITPK1, CCL2, IFI27, VEGFB, ANXA5, VKORC1, LAMA4, IL1R1, POSTN, CCN5, LAPTM4B, COG6, MEG3, ADAM23, IGDCC3, PHLDA3, ACTB, TCTA, DDX17, BASP1, ZFP36L1, HIF1A, BAX, COPZ2,
GGA2, HMOX1, IER3, CTSA, COL6A1, SNAI2, IGF2, PLA2G6, PKD2, DDX39B, RPS28, ARF5, UBB, SMARCC1, PCDHGA10, ZFR2, SEM1, SGTA, CKAP4, TSPAN4, ID2, TXNDC5, EFTUD2, ID3, OSMR,
POLR2L, RRBP1, TNFRSF1A, PGK1, LAMP1, SEC61G

Experiment: EBF1 OE MOUSE GSE2192 CREEDSID GENE 857 UP
